# Genes Down-Regulated In hESCs After ATF7IP Knock Down GSE118088

Organism: Homo sapiens
Source: Enrichr library HDSigDB Human 2021
Set type: gene signatures collected for Huntington's disease research
Resource: https://www.hdinhd.org/

Genes (455):
SNCG, AP1S2, SULT1A4, ASS1, UPK3B, SLC30A3, XKR7, BLVRA, DGKK, ANO1, PRRG1, PDF, TRIM54, S100A14, ACAA2, DPP10, RNASEH2B, CNDP2, TEK, CCKBR, PODXL, RAB42, ZNF488, ANK2, RIMS4,
DAPK1, ARG2, GLB1L3, TMPRSS2, TMCO4, ISY1-RAB43, C1S, FOXI3, ADGRG2, NFIB, STMN3, HNMT, RCAN3, KEL, ARHGAP42, EPN3, EIF2AK2, LRRTM3, NDRG2, ASNS, RGS5, SH2D5, EPHA8, NENF, BEND3,
SLC44A1, GPD2, PLAAT1, C1GALT1, SLC37A1, CHDH, MEGF10, SGTB, RNF157, SLC38A1, MMP14, GDPD2, THSD7A, CNMD, FAM3B, HS3ST2, ABHD5, TOX, MRAP2, BUB1B-PAK6, FGFBP3, CXCL6, FABP5P3, MT1X, FABP3,
CGN, FAM149A, RBM3, GRHL2, CD24, ANTXR1, TAP2, GADD45G, KCNE4, PARP12, FABP6, HS3ST5, SHD, POU5F1B, VAV3, NQO1, TNFRSF8, TAF13, PNPLA3, AIFM3, ESRP2, AKIRIN1, RIOX2, LGI2, TMC1,
PDZRN3, LHFPL4, HTR3A, SLC27A6, RRP36, OVCA2, NPFFR2, DPP4, GLIPR2, LAMC3, APELA, MYOZ3, MT2A, MYO5C, BEST2, SULT1A1, UTP14C, KCNK1, TMEM64, CHGA, S100A10, HAPLN3, MAP3K21, SIT1, LPGAT1,
NANP, DYSF, TTBK1, SLC38A5, CCDC6, NIBAN1, PCSK9, CPVL, LAD1, MAP7, CDH13, PROM1, DANCR, ITM2A, SKIL, NECAB1, DBI, SCN9A, SLC24A3, CYP4X1, RRAS2, GNG3, SNTG2, RAB15, SLC25A12,
S100A11, PIK3R6, RABGAP1L, FLT1, TNIK, KCTD8, RAPGEF5, SULT1A2, PYCARD, TENT5B, SLC22A3, VIL1, BID, PLS3, NR3C1, MAN2A1, CAMK4, ACSM1, MEDAG, IGFBP3, PSMB8, SYK, CNKSR2, PRSS8, FGF2,
LITAF, CCNE1, ANXA11, ZDHHC22, KCND2, TRPC4, ANKRD28, SWAP70, SMPDL3B, MAL2, MAGI2, GPRIN2, ZMAT4, SPTBN2, PDPN, SMOC2, PCDH18, CELF2, NOS1, PAQR5, OXCT1, CYP2S1, GRB10, IDH1, GNPTAB,
CORO2B, EIF4E1B, ABHD8, MFGE8, INSR, DLGAP3, PRKY, ARFGEF3, MATN3, WFIKKN2, PRNP, FERMT1, UGP2, SLC24A2, DPF1, GALNT3, FGD5, DHRS3, BNC2, METTL25, SPHK2, CXCL5, FOXO1, CHST15, FAR2,
POLR3G, SLC15A3, PDE3A, SYT10, DIAPH2, CALN1, CBS, KLHDC7A, KIF1A, DESI2, PRICKLE1, SNTB1, NLGN4X, HCK, ICA1, GNG4, SLC39A14, FRAT2, PLA2G3, JPH1, GPC4, POU5F1, LGALS3, NAV2, CKMT1B,
G3BP2, RAMP2, PAPSS2, TAC3, KCNJ6, SCG3, LAYN, PLPPR1, SEPHS1, RARRES2, BCL11A, CLUH, IFNLR1, SPATS2L, NANOGP1, MTHFD1, PDCL3, RAB17, PLA2R1, ERBB3, AGPAT2, DTD2, MX1, ISY1, ANXA4,
NECTIN3, CKMT1A, CABLES1, SLC30A1, NANOG, LEMD3, VTCN1, NOL11, TARS1, SORBS2, TNFRSF11A, CHST4, GDAP1, BASP1, HTRA1, PGM2L1, MMP24, NFKBIA, ST8SIA3, RUNX1T1, MFSD2A, S100A16, OSBPL10, LCK, USH1G,
PHACTR2, SFRP1, KCTD14, TMEM26, ACAT2, TC2N, B3GALT1, LTBR, LYPD6, SFXN5, STK32B, SEC14L5, CACNA2D1, PDYN, TTC39A, MPV17L, BCOR, CHCHD4, SLC7A3, RPL22L1, IGSF8, TRNP1, KLKB1, SSTR1, STEAP3,
JADE2, TMX1, MGAT4C, ST14, RPS6KA6, NLGN4Y, PCK2, TRIM45, UTP14A, PCDH7, IDO1, CAVIN3, WFDC2, KLF15, PNO1, CALB1, PCYT2, RDX, CARD11, OLFM1, CCDC69, FEZF1, AAK1, NCK2, OGDHL,
DCLK3, COL8A2, THRB, BACE2, TUBA4A, AATF, ZFP36L2, SEPTIN3, SC5D, DIRAS1, ADGRG5, TSR1, CDYL, OBI1, SLC35F2, BAG2, ITIH5, TESC, SLC7A7, HESX1, RHBDL3, LBH, UCHL1, SHISA3, ITPRIPL1,
EPCAM, STEAP2, SLC43A1, VIPR1, GPR176, CRYL1, L1TD1, FAM20A, DEGS1, ZFAND5, CAPN13, PACSIN3, MOXD1, CEBPZ, PRRG4, WNT4, PPFIBP2, MAPK8IP2, PMAIP1, MARCHF3, MOCOS, TTC9, ETS1, PAK6, TACR3,
NLN, CHN1, NANOGP8, MTARC2, ARHGAP22, TMEM132D, VEPH1, SACK1F, KCNN2, SLC25A21, CDCA7L, NMNAT2, TNMD, C1R, DHCR24, ARMH4, JAKMIP2, PANX1, BEX1, F10, SLC12A8, KCNK5, ANO4, HOOK1, KCNG3,
COL1A2, ITPR2, CTH, GALNT6, PRKX, TERF1, CTSH, RIPOR2, TRPV6, IKBKE, SERPINB6, PLPP1, EPHA3, ABCG1, KRT7, CGNL1, MX2, SCNN1A, ETNK2, VRTN, GPM6B, AIFM2, SYT2, PMEPA1, SULT1A3,
FABP5, PIGW, SEMA6D, CYB5R2, BEX2

Study: GSE118088
